Gene list: BRD-K19181733_-666_MCF7_24.0_h_10.0_um
Species: Homo sapiens
Database: Harmonizome dataset LINCS L1000 CMAP Signatures of Differentially Expressed Genes for Small Molecules
Set type: small molecule perturbation
Association: gene-small molecule associations by differential expression of gene following small molecule perturbation
Measurement: gene expression by L1000 assay

Increased expression (89):
SQLE, CPA3, ZNF91, DEPP1, INSIG1, GLRX, CDK5RAP3, MXI1, SH3BP5, MSMO1, CTSK, SCNN1A, ABCC3, CST1, CEACAM6, PAM, STC1, BTG1, GLUL, YPEL5, CYP51A1, NPIPB3, ALDOC, DUSP4, TUBB2B,
RGCC, MMP9, NEU1, TSC22D3, PHGDH, FDPS, CERS6, CUTA, TSKU, LAMA3, MMP7, RFTN1, LOC100505650, PRUNE2, HMGCS1, FARP1, TBX3, SQSTM1, FN1, NUPR1, 1060P11.3, HES1, FADS1, FOXO3, DDR1,
QPCT, VAT1, XIST, CD163, SCD, ATP1B1, EPAS1, IER3, DDIT4, CD24, IGFBP3, SAT1, SPINT1, NRN1, DHCR7, WLS, SOX9, F11R, H2AC6, GPNMB, NFKBIA, VEGFA, FDFT1, FADS2, DSP,
RAP1GAP, ECM1, TACSTD2, A2M, SFRP4, HMGCR, TIPARP, GRN, FCGBP, ENO2, LDLR, WIPI1, AREG, SERINC5

Decreased expression (80):
- ARPC5L (actin related protein 2/3 complex subunit 5 like)
- SRSF3 (serine and arginine rich splicing factor 3)
- H4C3 (H4 clustered histone 3)
- TACC3 (transforming acidic coiled-coil containing protein 3)
- SNRPG (small nuclear ribonucleoprotein polypeptide G)
- CMC2 (C-X9-C motif containing 2)
- PTTG1 (PTTG1 regulator of sister chromatid separation, securin)
- CCNB2 (cyclin B2)
- TYMS (thymidylate synthetase)
- ARL6IP1 (ARL6 interacting reticulophagy regulator 1)
- CEBPA (CCAAT enhancer binding protein alpha)
- CDK1 (cyclin dependent kinase 1)
- DLGAP5 (DLG associated protein 5)
- LAGE3 (L antigen family member 3)
- NCAPG2 (non-SMC condensin II complex subunit G2)
- PLAC8 (placenta associated 8)
- COTL1 (coactosin like F-actin binding protein 1)
- BIRC5 (baculoviral IAP repeat containing 5)
- CSE1L (chromosome segregation 1 like)
- TRIP13 (thyroid hormone receptor interactor 13)
- LSM6 (LSM6 homolog, U6 small nuclear RNA and mRNA degradation associated)
- KIF2C (kinesin family member 2C)
- CDCA4 (cell division cycle associated 4)
- HMMR (hyaluronan mediated motility receptor)
- ASF1B (anti-silencing function 1B histone chaperone)
- MIS18A (MIS18 kinetochore protein A)
- DTL (denticleless E3 ubiquitin protein ligase adapter)
- GRWD1 (glutamate rich WD repeat containing 1)
- DNAJC9 (DnaJ heat shock protein family (Hsp40) member C9)
- SMC2 (structural maintenance of chromosomes 2)
- TPX2 (TPX2 microtubule nucleation factor)
- GGH (gamma-glutamyl hydrolase)
- EZH2 (enhancer of zeste 2 polycomb repressive complex 2 subunit)
- SPDL1 (spindle apparatus coiled-coil protein 1)
- FEN1 (flap structure-specific endonuclease 1)
- TDP1 (tyrosyl-DNA phosphodiesterase 1)
- STMN1 (stathmin 1)
- RACGAP1 (Rac GTPase activating protein 1)
- CENPA (centromere protein A)
- GINS1 (GINS complex subunit 1)
- POLE2 (DNA polymerase epsilon 2, accessory subunit)
- PCNA (proliferating cell nuclear antigen)
- RBP1 (retinol binding protein 1)
- ODC1 (ornithine decarboxylase 1)
- KIF20A (kinesin family member 20A)
- TFAM (transcription factor A, mitochondrial)
- POLA2 (DNA polymerase alpha 2, accessory subunit)
- MYCBP (MYC binding protein)
- EED (embryonic ectoderm development)
- ZNF185 (zinc finger protein 185 with LIM domain)
- MAD2L1 (mitotic arrest deficient 2 like 1)
- PLK1 (polo like kinase 1)
- CDKN3 (cyclin dependent kinase inhibitor 3)
- CKS1B (CDC28 protein kinase regulatory subunit 1B)
- GHR (growth hormone receptor)
- CDCA3 (cell division cycle associated 3)
- VRK1 (VRK serine/threonine kinase 1)
- TMPO (thymopoietin)
- DDX3Y (DEAD-box helicase 3 Y-linked)
- CXCL12 (C-X-C motif chemokine ligand 12)
- HOXC6 (homeobox C6)
- RFC5 (replication factor C subunit 5)
- CCNA2 (cyclin A2)
- BUB1 (BUB1 mitotic checkpoint serine/threonine kinase)
- APOBEC3B (apolipoprotein B mRNA editing enzyme catalytic subunit 3B)
- CLU (clusterin)
- GINS2 (GINS complex subunit 2)
- CDC25A (cell division cycle 25A)
- UBE2C (ubiquitin conjugating enzyme E2 C)
- CHEK2 (checkpoint kinase 2)
- CDC20 (cell division cycle 20)
- CENPN (centromere protein N)
- MELK (maternal embryonic leucine zipper kinase)
- ZWINT (ZW10 interacting kinetochore protein)
- RNASEH2A (ribonuclease H2 subunit A)
- PPIF (peptidylprolyl isomerase F)
- PBK (PDZ binding kinase)
- PCLAF (PCNA clamp associated factor)
- LIG1 (DNA ligase 1)
- TOP2A (DNA topoisomerase II alpha)
